UPK3B
Homo sapiens, CM4AI KOLF21J CRISPRi Gene Perturbation Atlas, Harmonizome

Up-regulated genes (247):
LRRN4CL, SLC26A9, STMND1, NLRP1, ABHD5, TNFRSF14, AIRIM, NET1, USP26, CFAP107, PCDHAC1, CYP4A22, FSCN2, CDH17, NOTCH2NLR, ZNF835, NUGGC, CHRD, CCN5, GLOD5, TAL2, DCAF4L1, MRC1, KRTAP5-2, MRPL53,
SFTPB, RSRC1, NIPAL4, ZBTB38, NLRP6, CSAG3, MAP3K19, IYD, MS4A5, CDC20B, TUBA3D, VCX3A, DDN, ULBP3, PRAP1, EBLN1, RPS19BP1, LRRC31, COXFA4L2, ZMYND11, BTNL2, GLI1, C1QTNF9, LPO, UGT2A1,
CABP5, C2CD4B, LCN15, FETUB, CLDND2, DPY19L4, CIMAP1C, CES4A, CYS1, NR1H4, ANKRD34A, CNTN6, GRM7, RBBP8, IL17A, SYT9, CLEC12A, DLX6, TMEM86B, SRI, PRKDC, KIF2C, PRELID2, SLC17A6, ENPP6,
TEKTL1, TRIM77, FBXO39, IHO1, ANXA10, CTSF, DBF4B, SPMIP1, SCGN, ABCA4, MEIKIN, MISP, NHLRC2, H2BC13, ACTL10, HIPK4, OR5H6, IL36G, CENPM, KRTAP9-4, EHBP1, SHISA6, ITGAL, CRIP1, PLEKHS1,
OR51Q1, PLB1, MAP4K5, ANAPC1, MAP2K2, XCR1, MYH7, CYP8B1, RARA, TMEM88, RSPO1, PSD2, DLX1, DMRTA1, KRTAP13-4, BTBD16, MROH5, APOBEC3H, PCDHGA7, SDR16C5, SPMIP11, CATSPERD, TARP, CCL3L3, SCIN,
GAL3ST2, TG, ANKRD30B, ZKSCAN3, CT55, INPP4B, NEU4, ADORA3, PTCRA, ASIC3, CABCOCO1, NWD1, APLNR, BRK1, P2RX6, SLC11A1, SLC17A9, LRRD1, TAS2R13, CNEP1R1, TTLL13, CASP4, H2AC1, TPPP, HLA-DQA1,
ZACN, DRP2, DBX2, CCDC185, LTAP1, TTC24, CH25H, CSTA, TSFM, ADAT3, SOWAHA, ANXA7, FAM228A, MAP3K4, IARS2, SMARCAD1, SELPLG, ANKRD33, SPINK4, ANGPTL8, PIGZ, GJA3, CSF1R, LAT, IFIT1B,
CASQ1, DDC, CYP26A1, UGDH, PATE4, PCDHB11, PTGS2, OPN4, TRPC7, CXCL16, CYSLTR1, PRSS55, PCDHA13, GATA1, NDFIP1, MINAR2, ARAP3, BFSP2, CDK5RAP3, APOBEC3A, DDX43, GMFG, KRT20, HDAC4, GNG13,
OXGR1, IRGM, SIX2, CELF3, MS4A18, PCDHB14, DCAF12L1, TRPC4AP, TTN, ZNF559, LOC112694756, NUP160, OBI1, NAPSA, TMEFF1, SERPINB6, MS4A4A, ASH2L, ALG8, MYLK2, CCR9, MISO1, ATAD1, NYAP2, MNMIP1,
HKDC1, HRCT1, GJC3, DMP1, SLC22A10, DNAJC5G, IGF2BP3, ZPLD1, CD22, GPHRA, DCPH1, FSHR, PRB4, BEND6, ACE2, SPDYE6, ACSM4, DLG3, MYO1A, CYP4F12, DNAH8, DUSP13B
